Gene set: A549 TGX-221 10UM 24H
Species: Homo sapiens
Database: Enrichr library Sciplex Drug Perturbation Signatures 2025
Set type: genes differentially expressed after treatment with a drug or compound
Resource: https://jaspar.elixir.no/

Up-regulated or higher (499):
ALDH3A1, DHX15, TPD52L1, MAP4K5, INTS4, ABTB3, MARK2, FOSL1, AGTPBP1, ARHGAP21, NRP1, VIRMA, ZNF106, EXOC7, LIMCH1, GCNT2, SLC35E3, IKBIP, NQO1, MED13L, DYNC1LI2, CTNNBL1, CCDC47, XRCC5, CHKA,
PCM1, DEPDC1B, UTP14C, TK1, TOP1, RPS16, PSMD7, RNF103-CHMP3, KDM4C, HDHD3, CGGBP1, EZH1, PTPN14, PROC, TMED9, S100A6, EXOC4, MBTD1, CTSD, BBX, ZEB1, AKTIP, TUBB, ACOD1, POGZ,
VCAN, MBD5, PTPRM, H3-3B, RPS11, FAM114A1, SNRPA, CUEDC1, DCTN4, HNRNPUL1, COX8A, BAZ2A, EHMT1, COX4I1, ATAD2, ANO10, PRR12, EPS8, WDFY1, GNAS, CASK, KNL1, TIMP1, CCDC68, DIAPH1,
ECE1, CHML, GCLM, COX6B1, APLP2, ASCC1, AKAP12, ZBTB38, ARHGAP12, UBE2H, GIGYF2, SAMD8, TUBGCP5, KRT7, CBX5, PRRC2B, FANCL, ITGB4, ZFP36L1, TRAPPC9, RTN3, ARID4B, VPS36, TPCN1, HPGD,
UCHL1, PPCDC, AP2A1, HNRNPA2B1, VAC14, PHF20L1, DHRS3, ESCO2, API5, HSP90AB1, NONO, CENPF, ECT2, MAML3, BMPR2, EPC2, HSPH1, DST, MAVS, AKR1C1, CCDC14, KIF18B, RPS6, CLSTN1, PPP2R1A,
FN1, TNPO1, IGSF1, SIDT1, PRELID1, COL5A2, SPATA6L, SUSD1, CCAR1, ZDHHC5, KCNK6, RNPS1, SIL1, USP48, ADGRG6, PSMA3, MUC5AC, ASPM, DHX8, CDC42BPA, INAVA, SSH2, TPM4, GPX2, RAB6A,
ATIC, TPM3, NCBP3, TSHZ1, CPLX2, PSPC1, ALDH1A1, HIVEP1, FANCI, VKORC1L1, REEP5, DAND5, PCYOX1, RPAP3, MRE11, REST, NRP2, ELF2, CDC42SE2, MSRB3, RBL1, GSPT1, AHCTF1, CHCHD3, EHMT2,
CEP128, CD55, POLR1D, GART, PDS5B, ARHGAP26, ABHD2, SSRP1, PARD6B, PRR11, CENPB, SYNE2, TRIM66, ABCC1, GOLM1, COQ8B, CA5B, AQP3, NAT8, PTOV1, RRBP1, RAB7A, PPP1R9A, NRAS, CEP78,
HSP90B1, CORO1B, RILPL1, NUP88, VPS72, PLCH1, NUP62, RRP7A, BRD2, ENO1, MIS18BP1, DSPP, RPLP0, KIF5B, DTL, OSBPL3, FLNB, SETX, IFT43, BAX, EEF1B2, TGOLN2, DNAJC22, MARCKSL1, CEMIP,
MCMBP, WASHC2A, CPT1A, VRK1, PKM, TNS3, CDIN1, ZNF787, PITRM1, DHDDS, HUWE1, CWC27, EFL1, NCAPD2, TAGLN2, MTA3, PSMF1, ANKRD11, ANO5, DRAP1, MYOF, GLG1, EXOC6, TTC27, PRRC2C,
TLN1, NUP160, LGR4, BSG, PTK2B, UBAC2, PSME4, RC3H1, TBX3, SH3PXD2A, ZNHIT1, MYO9B, MAP7, ITGB5, MTFR1, ARHGAP11B, WSB1, TMEM260, PBX1, BAIAP2L1, ALPK1, SUPT5H, GCLC, IQGAP2, ERGIC1,
UBB, CHD1, FAM107B, ZCCHC8, RAP1GAP, EIF3I, HNRNPA1, KIAA0232, WDR33, MLEC, RPL37A, PON2, NR1H2, ZMYND8, DDX17, HMGB1, PMEPA1, RNF217, SET, FAM193A, BICD1, MFN2, DMWD, RNF213, PDE4B,
RPL4, NAPEPLD, PRKCE, CKAP2L, RPS19, HMGA1, FGD6, HSP90AA1, NCOA3, PSMC4, BOD1L1, CUL4B, HERC2, ANKMY1, KANSL1, PLAAT3, TRIP11, G6PC3, EMC10, TRNP1, FOXO3, NDC1, XRCC4, DGCR2, ACTG1,
EREG, CEACAM6, REL, CAMK2G, ATP2C1, TAOK1, TM4SF18, HNRNPU, TOP2A, UBE2R2, UBE2O, CDK5RAP2, UBL4A, NSD3, AFF1, ANXA7, KRT18, ESYT2, CHST11, GMPS, GUSB, PTEN, NCAPH, ERCC8, NOMO1,
PRR14L, SLC25A3, CYP24A1, MKI67, SLC7A5, ACTN4, PPFIA1, RORA, IP6K2, KMT2C, HADHA, DENND1B, KRT8, FANCC, ARPC1B, CASTOR2, SEC61A1, RPL13A, PRKCSH, BCAR3, CACUL1, PPP3CA, CACNA2D1, RCOR1, PARD3,
BRCA1, PDIA4, CD2AP, COPE, KRT81, SLC23A1, ATG10, RSF1, STRN3, TMEM164, DIAPH2, MELK, MAML2, ARHGAP18, RPH3AL, TKT, MTUS1, GSE1, NFIB, CCND3, ASTN2, IL13RA1, TMPO, BRIP1, AIFM1,
NAP1L1, MGST1, SLC7A11, MESD, SBNO1, PSMA4, PSMA7, ELP5, CTNND1, FOXK1, EMP1, TCF7L2, KIAA1549, ZBTB44, GAPDH, RPS15, BDNF, CFAP44, SCARB2, IDH1, PBX3, CBX6, SEPTIN7, QKI, LGALS3BP,
RPS4X, NOTCH3, HMGXB4, CTTN, IMMT, BPTF, TSPAN4, HERC1, PROCR, AFF4, DIDO1, ACSL3, ETV5, ANXA1, RPL27, SNRPG, ZMIZ1, RNF24, PDE4D, IFFO2, ZMYM2, CPSF1, BICDL1, CNOT1, S100A4,
FUCA2, PHF14, PGK1, SRPK2, DHX34, KDM5A, CDC27, B4GALT5, RABGAP1, EYA3, RGS17, MAST4, LUZP1, CANX, ZFC3H1, MACROH2A1, NUCKS1, DSCAM, RAI14, ATXN10, SCAF11, HSPA5, FEZ2, S100A10, LRP6,
KIAA1958, RPS17, CLU, BRD4, ZYG11B, MRPL12, TXN2, CYP20A1, STXBP5, NCOR2, CFDP1, IRF2, PLEC, NUP153, IARS2, SOS1, MXD3, GPS2, SLC12A2, EPHX1, LRP5, OXSR1, AURKA, NPAS2

Down-regulated or lower (499):
AGFG1 AMBRA1 NEB SCFD2 LTBP1 HIP1 SIPA1L3 CALD1 CNTNAP3B GLIS3 NEDD1 FHIT USP9X KIFC3 RRAS2 IPO7 MED13 GPRC5A PIGL TMEM117 AKR1A1 TTC28 UBA6 NECTIN2 DDX5
PCDHB16 MMS19 GOSR1 LMTK2 ABLIM1 DNAH14 ETFA PRKCA ADAM10 FRMD3 DOCK5 CCNT1 PEAK1 ATOSA ELMO1 ARHGEF28 TMEM245 LDLRAD3 ROCK2 MARCHF7 FBXL20 TFDP2 PTPRG PLXNA2 CHD1L
UBE2E2 CHORDC1 SLC22A3 USP47 KMT5B SMYD3 SCN9A PIP5K1A WDR70 CDC123 HDAC8 LONP2 SUMF1 ANAPC5 EEF1D RTF2 NFX1 CYSTM1 CINP DDX10 ASAP2 LRBA GTF3C2 MCU PCNA
PDE8A OSGIN2 ZNF532 FTL CNKSR2 CCDC12 EGFR CPSF7 RPL27A TNRC6A TNFAIP8 RBFOX3 ARMH3 PM20D1 PUM2 COL4A4 HMGCS1 FAM168A ETV6 ARFGEF3 P4HA1 DYNC1LI1 NPRL3 FGG ANK3
PHKB DCBLD2 TXNRD1 PARD3B CACNA1D ITPA TUBA1B WWP1 SMG6 UBE2K UGDH ZDHHC20 FUS USP34 THOC2 TRAM1 BLVRB TOP2B ABI2 RPS6KA3 FBLIM1 MAPK1IP1L MAN1A2 FAM222B SIN3A
CHGB RAB10 IQCB1 SMG7 SHLD2 GGA3 RPL28 KIF21A SEZ6L2 MSRA ZNRF1 TATDN1 PNPT1 TBL1XR1 TMEM135 EZR ATXN1 CMTM4 NCOA2 WAC STAG2 WWP2 KLHL29 SBF2 RBM23
PTK2 GPHN PPFIBP1 TANK LDLR RARS1 SLC35E1 ANKRD27 MRTFB PKP4 MUC5B CALU LYN PTPRF CSTPP1 IL18 TBC1D5 COP1 RNF145 SPTBN1 SEPTIN9 PRPF3 RHOBTB1 SLC25A43 PTPN12
UBAP1 LDHA CD151 SHANK2 ZBTB4 SLC41A2 PRELID2 SEMA3C HKDC1 SLX4IP KCNQ5 MALT1 COL4A5 PRICKLE2 ALPK2 HGSNAT ST3GAL2 CNTN1 CCSER2 VPS13B ACACA GLS2 ZNF638 PDE3A BRWD1
RNF19A BCAS3 PCSK5 PTPN4 ELL2 TCAF1 LMNA CLTC TRPC4AP LPGAT1 GULP1 ITCH AKAP10 BTBD7 TAOK3 MAPK8 RPLP2 RTN4RL2 ALDH3B1 ST6GAL2 ABCC3 SF3A2 SANBR SORT1 AHCY
SCD TRA2A DTD1 ZKSCAN1 MYO19 AP2B1 FTO NTRK3 PATJ JMJD1C ASAP1 NRDC CYRIB RPL32 AVL9 CPEB4 RNF10 DNMT3A SLC2A3 SEPTIN6 SLC31A1 NCKAP1 TRPM7 CMIP SH3PXD2B
ABCC4 TGFBR3 GSR REV3L ZNF33A RBM14-RBM4 R3HDM1 HDLBP EHBP1 IQGAP1 TSC22D1 PTPN3 TTC8 CCDC57 TLK2 B4GALT1 CNNM2 LSM12 LLGL2 FLNA WWOX NEDD4 MSI2 LARGE1 GTF2IRD1
RBM39 TRIP12 SERPINA2 BABAM2 ERBB3 CYB5B LIN9 CP SHTN1 CHD9 FAM13A SLC3A2 SH3D19 SLC30A5 RAP1B ZSWIM6 CUL1 DDX46 THSD7A CBFA2T2 BRCC3 FAT1 PDLIM5 NOP58 PSD3
LGSN PCDH9 PFKFB3 KANK1 CLASRP GAN CSGALNACT1 ITPR2 FADS2 NINL MYO1E WWTR1 SUPT6H GALNT11 CYTH3 RPTOR FZR1 SLC6A4 RABEP1 PLEKHH2 UNC13B SMYD4 LRRFIP2 HIBADH SHLD1
CUL5 DCAF6 AKAP13 REPS1 PSEN1 DDX56 RHPN2 SMAD2 PDE10A FOXP1 PHLPP1 AGAP1 ARL15 PLAUR ACYP2 STK39 BCL2L1 RAB1A STRN USP53 ATN1 ZNF207 EPB41L4A NF1 EGLN1
MGLL FNDC3A RAB11FIP3 HNRNPC ZFYVE16 DLG1 ABTB2 RUSC2 MORF4L1 ABCC2 ATP2A2 PCNX1 ZBTB20 BRAF RALY SPRED2 GPC6 AOPEP RBM47 LDAH FBXO28 TNFRSF10B SPAG1 AEBP2 TLK1
TSG101 SIPA1L1 POTEF UBR4 NT5C2 DPP8 NCOA1 TMOD3 FBXL17 WASHC4 EXT1 NAA50 TACC1 KDM7A TBC1D8 NFAT5 TM4SF1 PPP1R13B NSMAF MAPKAP1 GGNBP2 IRF3 LCLAT1 EML4 NRG1
KDM2A CASP8AP2 HEATR5B SMARCA4 NBEA RSPO3 WDFY2 SETD1B RPS8 ATRN GINM1 BTAF1 CCNYL1 LRIG2 ZFP64 MYO10 FRMD4A LRRK2 MYO1D AREG ARRB1 PSMD12 CHD7 KHDC4 HACD2
CAPN2 VTI1A IPO11 GIPC1 TRAP1 TRIO WWC1 ZNF281 SEC14L1 YWHAZ TCP11L1 PTGR1 ANXA4 FTH1 PLD3 BICC1 NRCAM ELOF1 UBAP2 ANKRD28 COX5A USP32 SPPL2A FAM20B PLD5
PTBP3 RREB1 YWHAB VPS8 MAP3K14 ROBO1 NR4A1 INSR DNAJC7 CPLANE1 TMEM120B TACC2 TGFBR2 MLPH FSTL4 CRK SMARCC1 VPS35L AK3 CRIM1 GSK3B SFPQ COPA CUX1 KDM5B
ZBTB7A ANKRD44 CHPT1 RUFY1 PRKDC IPO9 BIRC6 CAMK1D NR1D2 XPR1 VMP1 PTPRK VEZT FOCAD TTC7A GBE1 PDE7A SLK WDR59 NUP210 CAPN7 CCDC88A MICU1 ATE1
